Set: ABL1 knockdown 96h HA1E
Species: Homo sapiens
Database: Enrichr library L1000 Kinase and GPCR Perturbations
Set type: genes differentially expressed after knockdown, knockout, mutation or overexpression of the named gene
Resource: https://clue.io/

Up-regulated or higher (300):
NEURL1, CBX8, MT4, DNAH2, ZIC4, BRD7P3, PMS2P4, RPL39, FCGR1A, ZNF343, FBXW10B, PTPRJ, COLEC10, PSKH1, PHF14, HS3ST3B1, PPY2P, PPBPP2, SPACA1, IFNA10, EXOC6B, S1PR2, CTAGE1, TCP10L, RRH,
MKRN7P, CCDC121, HOXC11, GP6, PKDREJ, DCHS2, GPR75, SLC22A13, CNGB1, NABP1, ACR, SDF2, TAS2R14, SPIN2A, DOT1L, CNKSR2, FAM182B, LOC100130354, KCNK15, GNGT1, ZNF550, SP3P, SMIM2, RPS4X, PIK3R3,
DOCK5, BTG4, RNF17, PACS1, MRM3, PCDHGA11, USP49, KCNJ14, TEX12, RPS14, TAS2R13, LOC100127886, OR7A17, MPPED1, NOP14-AS1, GFM1, RIMS1, PDGFB, HCG4B, KRT38, EDA, CLDN17, LINC02249, SLITRK2, MAGEB3,
DSCR4, OR3A3, DMC1, LOC441601, AVPR1A, CABP5, LOC441204, MROH9, DAGLA, DUSP21, IL22, SRGAP3, RAVER2, TMEM143, ANKS1B, EPHA5, TLL2, WFDC8, POLR2L, KATNIP, FBXO4, GRIA1, ADAM18, CADPS, IFNW1,
KCNJ5, ASMTL-AS1, BBS9, PCDHB8, NEUROG3, USH2A, IFNA14, PPIA, LOC100287483, HPCAL4, CCDC33, RGS6, CDADC1, IFNA21, INHA, FAM224A, CYP4F8, OR2B6, KIF25-AS1, DOCK6, MAML3, MAGEC2, TP53AIP1, MCF2, MYO7B,
HOOK1, JAK3, COBLL1, SSRP1, PAX3, CDH8, ZNF701, PAX4, CELF1, OR7A10, OR10H3, TAS2R8, TREM1, RLBP1, CHD2, POLR1C, DGCR5, ZXDB, BRSK2, AVPR2, MTF1, KIF17, ZNF154, NFKB2, RPS18,
CFAP43, C5AR2, FOXP3, MTRF1L, KLHL35, LINC00474, RGS12, ARK2N, ZNF157, OR7E24, LINC00588, PLA2G2E, STRN, ASCL3, FLJ11292, CHRNB3, IFNA6, GAS8-AS1, HIF3A, NDUFAF5, PCDH11Y, AGGF1, NR5A1, RPS15, SLC4A5,
HYAL3, SLCO1C1, MGC2889, LRRN2, ZFR2, THAP9, CRIP1, EXTL1, WRNIP1, RPL7, HEXA-AS1, NEU2, CHRNB4, IFNA16, KIF25, KLHL28, LGALS13, RPS28, RPS23, TEX41, OR10H2, HRH4, BTN2A3P, GPR45, CCR4,
AP4E1, SLC12A4, SMG7-AS1, LCOR, CFAP74, OR7C1, TULP2, SHANK1, CCDC177, IFNA2, IFNA4, SSTR4, OR2J2, IMPG1, CLOCK, MTOR, ADGRB3, NMBR, VHL, KIAA1614, GRIK3, OPN1SW, RORC, BPNT1, TRPM1,
RPS19, TAAR3P, ADAMTS6, LCN1, GUCY2F, PIWIL1, FMO6P, KRTAP4-7, SLC25A30, UBE2I, OR12D3, SPAM1, KRT35, USP29, NSUN7, SMAD5-AS1, ETAA1, PURG, IFNA7, IL10, NOVA2, UBC, ZNF287, GPR85, DIAPH3,
UST, RFX3, LOC100131532, SIGLEC8, ACAN, OR2W1, WSCD2, PGK2, INSL6, ATXN8OS, MC2R, RIMS2, CCDC30, PLEKHG3, LRRC37BP1, PRPS1L1, RAD21L1, NRL, B3GALT1, OR1E1, FAM106A, ALK, CYP2U1, RPL19, SNX13,
CFAP46, EPCIP, LAMA3, PRDM1, SRF, LILRB5, DKFZP434C153, NDUFAF4, EXO5, MAGEB4, OR6A2, FBXO22, KRT19P2, L3MBTL1, SOX30, LRP12, CYLC1, CACNA1G, LOC100130331, KCNIP1, IL17B, AGAP2, CNR2, SLC2A4, BMP10

Down-regulated or lower (300):
ABCA7, ABHD8, ABI2, ABL1, ACAP1, ADAM10, ADAM20, ADM2, ALG12, ALPL, AMACR, ANAPC1, ANXA7, APOBEC3G, ASB7, ATF7, ATP11A, ATP6V0A2, ATR, ATXN7L1, AUNIP, BAIAP2, BFSP1, BFSP2, BMP3,
BMS1, BTBD7, C10orf95, C11orf21, C1orf159, CACTIN, CALML4, CAPN5, CASR, CCDC134, CCDC57, CCN1, CCN2, CCNB1, CDC25A, CDH15, CDH18, CDKN2A-AS1, CEMP1, CEP192, CGGBP1, CHRD, CHRNA3, CLCN1, CLPS,
CNGB3, CNTLN, COPB2, CPNE7, CREB1, CROCC, CRTC1, CRYGC, CSDC2, CSRP1, CTRB2, CTRL, CYCS, DBR1, DENND1C, DHRS12, DNAJB12, DNAJC11, DNAJC22, DOP1A, DRD4, EFNA2, EHMT2, ELP3, ERAP1,
ERICH1, EVC, EXOG, EXOSC2, FAAP100, FAM149B1, FAM193B, FAM86C1P, FCN2, FGF6, FH, FIRRM, FLJ13224, FN1, FN3K, FOXA2, FOXB1, FOXE3, FOXH1, FOXL1, FOXN1, GALK2, GDF2, GDF5, GEMIN7,
GPR135, GRIP2, GRTP1, GSK3A, GTSE1, GUCA1A, GUCA1B, GVINP1, H1-1, H3-3B, HCN2, HDHD3, HJURP, HKDC1, HMG20B, HMGXB3, HNRNPA1, HPSE2, HSPA8, HTR1A, HTR1D, HTR7P1, IARS2, IGH, IGHG1,
IGLV6-57, IL17RC, INTS7, INVS, JPT2, JUN, KCNA2, KCNH1, KCNH4, KCNQ4, KLF12, KLHL22, KRT33B, KRTAP5-9, LARGE1, LAX1, LBX1, LDLR, LGALS13, LHX5, LILRA1, LIMK1, LLGL1, LRCH4, LRP2BP,
LRRC3, MAP3K10, MAP3K13, MAP6D1, MARCHF8, MAST2, MATN4, MBL1P, MCM6, MCM9, MCPH1, MIA3, MLH1, MLL4, MOS, MRPS14, MTHFR, MTMR8, MTPAP, MVK, MYC, MYCL, NAGLU, NCBP1, NECTIN1,
NF2, NHEJ1, NIN, NIPSNAP1, NKX2-8, NOL12, NPAS1, NPPA, NR6A1, NRG1, NTN3, NUP85, ONECUT2, OR3A2, P2RX6, PARD3, PARP1, PARP3, PATZ1, PCDHGA9, PCYT1B, PDE11A, PDHB, PES1, PFAS,
PFKFB4, PFN1, PHAF1, PHF8, PIERCE1, PIGO, PIK3CB, PISD, PITX3, PKD2L1, PLCB2, PLEKHG6, POU6F1, PPARA, PPIL2, PPP2R3B, PRDX3, PRORP, PRR14L, PSMA5, PUF60, PUS1, PYGO1, RAB3IL1, RABEPK,
RAD51, RANBP1, RAX, RBBP9, RBM34, RCOR3, RECQL4, RECQL5, RENBP, RHO, RNPEPL1, RPL30, RTCB, SCN5A, SCNN1G, SEL1L, SEMA6C, SEPTIN2, SIPA1, SIX5, SLC19A1, SLC22A14, SLC25A16, SLC25A46, SLC27A5,
SPG21, SSX5, ST8SIA2, STAM2, STX17, SUCLG2, SUMO4, TBKBP1, THOC5, TLR6, TMCO1, TMEM185B, TMPO, TNRC6B, TPSD1, TRBV10-2, TRIM17, TRIM26, TRMT61B, TRPC3, TRPC7, TSC22D2, TSPAN32, TSPY1, TTC38,
TTLL3, UBTD1, UCP3, USP24, VAC14, VEZF1, VGF, VIM, WNT8B, ZAP70, ZBP1, ZBTB7B, ZBTB7C, ZKSCAN7, ZNF142, ZNF197, ZNF208, ZNF253, ZNF33B, ZNF358, ZNF430, ZNF609, ZNF692, ZNF771, ZSWIM8
